Organism: Homo sapiens
Source: Harmonizome dataset CMAP Signatures of Differentially Expressed Genes for Small Molecules
Set type: small molecule perturbation
Association: gene-small molecule associations by differential expression of gene following small molecule perturbation
Measurement: gene expression by microarray

Increased expression (99):
- ACSBG1 (acyl-CoA synthetase bubblegum family member 1)
- AHNAK2 (AHNAK nucleoprotein 2)
- ALDOC (aldolase, fructose-bisphosphate C)
- ANG (angiogenin)
- ARMCX2 (armadillo repeat containing X-linked 2)
- BAIAP3 (BAI1 associated protein 3)
- BIRC3 (baculoviral IAP repeat containing 3)
- CA5B (carbonic anhydrase 5B)
- CALCOCO1 (calcium binding and coiled-coil domain 1)
- CDKN2D (cyclin dependent kinase inhibitor 2D)
- CEP112 (centrosomal protein 112)
- CLGN (calmegin)
- CORO1A (coronin 1A)
- CRYBG2 (crystallin beta-gamma domain containing 2)
- CSRP2 (cysteine and glycine rich protein 2)
- CXADR (CXADR cell adhesion molecule)
- CYLD (CYLD lysine 63 deubiquitinase)
- CYP46A1 (cytochrome P450 family 46 subfamily A member 1)
- DENND3 (DENN domain containing 3)
- DHRS2 (dehydrogenase/reductase 2)
- DLX2 (distal-less homeobox 2)
- DNAI7 (dynein axonemal intermediate chain 7)
- DNAJC12 (DnaJ heat shock protein family (Hsp40) member C12)
- DNAJC6 (DnaJ heat shock protein family (Hsp40) member C6)
- DPYSL4 (dihydropyrimidinase like 4)
- DYRK3 (dual specificity tyrosine phosphorylation regulated kinase 3)
- EFNA3 (ephrin A3)
- ELOVL4 (ELOVL fatty acid elongase 4)
- EPOR (erythropoietin receptor)
- FKBP1B (FKBP prolyl isomerase 1B)
- FOS (Fos proto-oncogene, AP-1 transcription factor subunit)
- FSCN1 (fascin actin-bundling protein 1)
- FYN (FYN proto-oncogene, Src family tyrosine kinase)
- GEM (GTP binding protein overexpressed in skeletal muscle)
- GLDC (glycine decarboxylase)
- GLRX (glutaredoxin)
- GRK5 (G protein-coupled receptor kinase 5)
- HEY1 (hes related family bHLH transcription factor with YRPW motif 1)
- HOXA1 (homeobox A1)
- IFIT1 (interferon induced protein with tetratricopeptide repeats 1)
- ITM2C (integral membrane protein 2C)
- KIAA0513 (KIAA0513)
- KIF21B (kinesin family member 21B)
- LYST (lysosomal trafficking regulator)
- MAP1A (microtubule associated protein 1A)
- MAP1B (microtubule associated protein 1B)
- MAP3K13 (mitogen-activated protein kinase kinase kinase 13)
- MAPRE2 (microtubule associated protein RP/EB family member 2)
- MMD (monocyte to macrophage differentiation associated)
- MUC3B (mucin 3B, cell surface associated)
- NAP1L3 (nucleosome assembly protein 1 like 3)
- NEK1 (NIMA related kinase 1)
- NME5 (NME/NM23 family member 5)
- NPC1 (NPC intracellular cholesterol transporter 1)
- OASL (2'-5'-oligoadenylate synthetase like)
- PADI3 (peptidyl arginine deiminase 3)
- PBXIP1 (PBX homeobox interacting protein 1)
- PDE4DIP (phosphodiesterase 4D interacting protein)
- PIK3CD (phosphatidylinositol-4,5-bisphosphate 3-kinase catalytic subunit delta)
- PKNOX2 (PBX/knotted 1 homeobox 2)
- PLLP (plasmolipin)
- PPP2R5B (protein phosphatase 2 regulatory subunit B'beta)
- PRPH (peripherin)
- PSMB9 (proteasome 20S subunit beta 9)
- RAI2 (retinoic acid induced 2)
- RGCC (regulator of cell cycle)
- RGL1 (ral guanine nucleotide dissociation stimulator like 1)
- RGS2 (regulator of G protein signaling 2)
- RNASE4 (ribonuclease A family member 4)
- RPL3L (ribosomal protein L3 like)
- RTN2 (reticulon 2)
- RUNDC3B (RUN domain containing 3B)
- SELENOP (selenoprotein P)
- SERPINB5 (serpin family B member 5)
- SERPINB9 (serpin family B member 9)
- SERPINI1 (serpin family I member 1)
- SFXN3 (sideroflexin 3)
- SH3GL3 (SH3 domain containing GRB2 like 3, endophilin A3)
- SIRT4 (sirtuin 4)
- SLC17A7 (solute carrier family 17 member 7)
- SLC30A3 (solute carrier family 30 member 3)
- SORBS1 (sorbin and SH3 domain containing 1)
- SPINK2 (serine peptidase inhibitor Kazal type 2)
- SSBP2 (single stranded DNA binding protein 2)
- ST3GAL5 (ST3 beta-galactoside alpha-2,3-sialyltransferase 5)
- SYT11 (synaptotagmin 11)
- TBXA2R (thromboxane A2 receptor)
- TENT5C (terminal nucleotidyltransferase 5C)
- THEMIS2 (thymocyte selection associated family member 2)
- TIMP3 (TIMP metallopeptidase inhibitor 3)
- TMCC2 (transmembrane and coiled-coil domain family 2)
- TMEM45A (transmembrane protein 45A)
- TMOD2 (tropomodulin 2)
- TUFT1 (tuftelin 1)
- TXNIP (thioredoxin interacting protein)
- ULBP2 (UL16 binding protein 2)
- ZBTB18 (zinc finger and BTB domain containing 18)
- ZDHHC11 (zDHHC palmitoyltransferase 11)
- ZNF204P (zinc finger protein 204, pseudogene)

Decreased expression (100):
ACKR3, ADNP, ADRA2C, AKAP8, AP5S1, ARHGEF5, BRINP3, CALHM2, CBFA2T3, CBR3, CCND1, CLCF1, COA7, COIL, CTCF, DKK1, EFNA1, EGR3, ERMAP, FAIM, FAM30A, FJX1, FOXA1, FOXC1, GABPB1,
GMEB1, GPR87, GTF2I, GTF2IRD1, GUCY1B2, HDAC7, HIRIP3, HIVEP1, HOXC11, INHBB, IRS1, IRX4, IRX5, ITPKB, KEAP1, KMT5B, LINC00115, LRFN4, LTBR, LUC7L2, LY6G5C, MCM9, MEPCE, MRM1, MSL1,
MYC, NCSTN, NFKB1, NPY1R, NPY5R, NR2F6, NRIP1, NSMAF, NUAK1, P2RY6, PHLDA3, PPAN, PRR15L, RASGRP1, RBM23, RIPPLY3, RPL10L, SBNO2, SEMA4C, SETD1B, SFMBT1, SLC25A21, SLC6A14, SMAD7, SNHG20,
SNHG3, SOX12, SREK1, STC2, STRN4, TFAP4, TH, TLCD3A, TMEM268, TNS3, TOE1, TRIB3, TRIM16, TRIM8, TRPS1, TSKU, UBTF, XBP1, YJU2, ZBED1, ZBTB1, ZHX2, ZIC1, ZNF692, ZNF787

Gene list: trichostatin A-3395
